# FAM110C

Organism: Homo sapiens
Source: CM4AI KOLF21J CRISPRi Gene Perturbation Atlas, Harmonizome

Up-regulated genes (230):
ACKR5, ACTG1, ADAMTSL5, AGTR1, AGXT2, ANKK1, ANKRD30B, ANKS1A, ANP32B, ANTXRL, APLNR, AQP8, ARL14EPL, ARPP21, ARSI, ATP6AP2, ATP6V0D2, ATP6V1B1, BCL2A1, BFSP2, BLCAP, BSG, BSND, C11orf16, C15orf62,
C20orf204, C7orf57, CACNA1S, CACNA2D1, CAPSL, CARD9, CATSPERD, CATSPERH, CBR4, CCDC198, CD300E, CD5, CEP68, CHEK2, CIB4, CIDEC, CIMIP3, CLCN5, CLEC7A, CNOT11, CNTNAP3B, CNTNAP4, COL20A1, CSNK1G2, CSTL1,
CXorf65, CXXC4, CYP4A22, DAPK1, DCT, DDIAS, DMRTB1, DMRTC1B, DNAAF1, DNAH6, DND1, DNTTIP1, DPH6, DRC5, EGR2, EIF4A2, ELOVL3, EPGN, ERC2, ETV3L, F2RL3, FAM167A, FAM177B, FAM216A, FAM237A,
FOXC1, FPR2, GAMT, GAS2L2, GCM1, GCOM1, GJA9, GNAT3, GNGT1, GPR26, GPR6, GRAP2, GSTA3, H3C3, HCRT, HIVEP2, HRG, HSPB2, HTD2, HTR1A, IFIT2, IGFL2, IL36R, IL4, IL6ST,
INHBA, INTS3, KCNC2, KHDC1L, KIAA1755, KLF1, KLHL1, KLHL25, KLK5, KNCN, KRT80, LAMB3, LCN10, LDLRAD1, LILRB3, LIX1L, LPXN, LRAT, LRRTM4, LTBP2, MAGIX, MCM8, MDH2, MFAP5, MKI67,
MMP10, MMP20, MSANTD4, MYF5, MYO7A, MZT2B, NACA2, NAV3, NBEA, NDST4, NLRP6, NOBOX, NOX1, NPIPB8, NPPB, OLFML1, OPALIN, OR14A2, OR51M1, OR52A5, OR52E4, OSBPL6, P2RX6, PALS1, PARP3,
PBOV1, PCYOX1, PGAM4, PLGLB2, PNMA5, PNPT1, POF1B, PRH2, PROB1, PTGDR, PTGER2, R3HDML, RAB5C, RAB7B, RAET1E, RESP18, RIPK2, RNASE7, ROPN1B, RPL36AL, RSPH10B2, S1PR1, SAMD15, SBK3, SCG2,
SCNN1B, SEPTIN14, SERPINA5, SERTM2, SFTPB, SLC30A4, SLC4A1, SLC52A1, SLCO1C1, SMPD3, SNX31, SOSTDC1, SPATA25, SPATA31E1, SPI1, SPINK9, SPMAP1, SPMIP3, SPOCD1, SSBP2, ST6GALNAC2, SUN3, SV2C, TAL2, TAT,
TBC1D3L, TCAP, TEX12, TEX19, THBD, TIGIT, TLR4, TMEM132D, TMT1B, TNFRSF6B, TNR, TNS4, TPBGL, TPH1, TPPP2, TRIM10, TRIM60, TRPV6, UBE2QL1, UBE2U, UBE2V2, UBE2W, UCP1, UQCRC2, XCR1,
YIPF7, ZC3HAV1, ZNF260, ZNF75A, ZNF804B
